Tirabrutinib (hydrochloride)_Hs 766T
Homo sapiens, Harmonizome dataset Tahoe Therapeutics Tahoe 100M Perturbation Atlas

Tirabrutinib (hydrochloride) perturbation in Hs 766T cell line (Tahoe Therapeutics)

Set type: drug perturbation
Association: gene-drug perturbation associations by differential expression of gene following drug perturbation
Measurement: gene expression by RNA-seq

Increased expression (100):
- NDRG1 (N-myc downstream regulated 1)
- FLNB (filamin B)
- CLU (clusterin)
- MEF2A (myocyte enhancer factor 2A)
- TRIO (trio Rho guanine nucleotide exchange factor)
- ANXA1 (annexin A1)
- GOLGA4 (golgin A4)
- KRT17 (keratin 17)
- EZR (ezrin)
- PGK1 (phosphoglycerate kinase 1)
- ESYT2 (extended synaptotagmin 2)
- EMP1 (epithelial membrane protein 1)
- GPRC5A (G protein-coupled receptor class C group 5 member A)
- NAMPT (nicotinamide phosphoribosyltransferase)
- TGM2 (transglutaminase 2)
- BHLHE40 (basic helix-loop-helix family member e40)
- ENO1 (enolase 1)
- SQLE (squalene epoxidase)
- GAPDH (glyceraldehyde-3-phosphate dehydrogenase)
- ITCH (itchy E3 ubiquitin protein ligase)
- RICTOR (RPTOR independent companion of MTOR complex 2)
- MBNL2 (muscleblind like splicing regulator 2)
- HSP90B1 (heat shock protein 90 beta family member 1)
- MYH9 (myosin heavy chain 9)
- ERO1A (endoplasmic reticulum oxidoreductase 1 alpha)
- OGA (O-GlcNAcase)
- APLP2 (amyloid beta precursor like protein 2)
- DSTN (destrin, actin depolymerizing factor)
- EEF2 (eukaryotic translation elongation factor 2)
- LMNA (lamin A/C)
- LOC112694756 (uncharaterized LOC112694756)
- CANX (calnexin)
- SLC2A1 (solute carrier family 2 member 1)
- NFATC2 (nuclear factor of activated T cells 2)
- ARRDC3 (arrestin domain containing 3)
- STC1 (stanniocalcin 1)
- COPA (coat protein complex I subunit alpha)
- LDHA (lactate dehydrogenase A)
- SUCO (SUN domain containing ossification factor)
- PLEC (plectin)
- ANXA2 (annexin A2)
- CD44 (CD44 molecule (IN blood group))
- EFHD2 (EF-hand domain family member D2)
- P4HA1 (prolyl 4-hydroxylase subunit alpha 1)
- YWHAZ (tyrosine 3-monooxygenase/tryptophan 5-monooxygenase activation protein zeta)
- PDK3 (pyruvate dehydrogenase kinase 3)
- KDM3A (lysine demethylase 3A)
- ATP1B1 (ATPase Na+/K+ transporting subunit beta 1)
- FSCN1 (fascin actin-bundling protein 1)
- SPAG9 (sperm associated antigen 9)
- RBM39 (RNA binding motif protein 39)
- FHIP1A (FHF complex subunit HOOK interacting protein 1A)
- CALU (calumenin)
- MXI1 (MAX interactor 1, dimerization protein)
- MINDY2 (MINDY lysine 48 deubiquitinase 2)
- WASF2 (WASP family member 2)
- COPB1 (coat protein complex I subunit beta 1)
- ANLN (anillin, actin binding protein)
- MSN (moesin)
- TNIP1 (TNFAIP3 interacting protein 1)
- ARFGEF2 (ARF guanine nucleotide exchange factor 2)
- KRT14 (keratin 14)
- SLC6A6 (solute carrier family 6 member 6)
- BNIP3L (BCL2 interacting protein 3 like)
- ARL6IP1 (ARL6 interacting reticulophagy regulator 1)
- PODXL (podocalyxin like)
- FLNA (filamin A)
- SRP54 (signal recognition particle 54)
- SEC31A (SEC31 homolog A, COPII component)
- KTN1 (kinectin 1)
- HLA-E (major histocompatibility complex, class I, E)
- FTH1 (ferritin heavy chain 1)
- MORF4L2 (mortality factor 4 like 2)
- HERC3 (HECT and RLD domain containing E3 ubiquitin protein ligase 3)
- H1-0 (H1.0 linker histone)
- HELZ (helicase with zinc finger)
- NR3C1 (nuclear receptor subfamily 3 group C member 1)
- OPTN (optineurin)
- YBX3 (Y-box binding protein 3)
- SLK (STE20 like kinase)
- PPFIBP1 (PPFIB scaffold protein 1)
- HSP90AB1 (heat shock protein 90 alpha family class B member 1)
- ITGA6 (integrin subunit alpha 6)
- AKAP9 (A-kinase anchoring protein 9)
- ACBD3 (acyl-CoA binding domain containing 3)
- DPM1 (dolichyl-phosphate mannosyltransferase subunit 1, catalytic)
- KDM6A (lysine demethylase 6A)
- RNF145 (ring finger protein 145)
- EGLN1 (egl-9 family hypoxia inducible factor 1)
- SERINC3 (serine incorporator 3)
- NPEPPS (aminopeptidase puromycin sensitive)
- PJA2 (praja ring finger ubiquitin ligase 2)
- ZNF292 (zinc finger protein 292)
- KDM5B (lysine demethylase 5B)
- RBPJ (recombination signal binding protein for immunoglobulin kappa J region)
- KRT6A (keratin 6A)
- KMT2E (lysine methyltransferase 2E (inactive))
- LMAN1 (lectin, mannose binding 1)
- PHLDB2 (pleckstrin homology like domain family B member 2)
- PTMA (prothymosin alpha)

Decreased expression (100):
- CD55 (CD55 molecule (Cromer blood group))
- IL1RAPL1 (interleukin 1 receptor accessory protein like 1)
- PDE4D (phosphodiesterase 4D)
- PALM2AKAP2 (PALM2 and AKAP2 fusion)
- INTS6 (integrator complex subunit 6)
- DPYD (dihydropyrimidine dehydrogenase)
- HMGA2 (high mobility group AT-hook 2)
- PDLIM5 (PDZ and LIM domain 5)
- BCAR3 (BCAR3 adaptor protein, NSP family member)
- SLC35F3 (solute carrier family 35 member F3)
- RAD51B (RAD51 paralog B)
- RABGAP1L (RAB GTPase activating protein 1 like)
- ST3GAL6 (ST3 beta-galactoside alpha-2,3-sialyltransferase 6)
- HIVEP3 (HIVEP zinc finger 3)
- EFNA5 (ephrin A5)
- RIGI (RNA sensor RIG-I)
- MECOM (MDS1 and EVI1 complex locus)
- TPT1 (tumor protein, translationally-controlled 1)
- FOXP1 (forkhead box P1)
- OSMR (oncostatin M receptor)
- SULF2 (sulfatase 2)
- TIMP3 (TIMP metallopeptidase inhibitor 3)
- ANO1 (anoctamin 1)
- SMYD3 (SET and MYND domain containing 3)
- RALY (RALY heterogeneous nuclear ribonucleoprotein)
- MACF1 (microtubule actin crosslinking factor 1)
- RASAL2 (RAS protein activator like 2)
- AOPEP (aminopeptidase O (putative))
- IMMP2L (inner mitochondrial membrane peptidase subunit 2)
- MTAP (methylthioadenosine phosphorylase)
- KCNMA1 (potassium calcium-activated channel subfamily M alpha 1)
- HERC4 (HECT and RLD domain containing E3 ubiquitin protein ligase 4)
- DDX60L (DExD/H-box 60 like)
- EPB41L1 (erythrocyte membrane protein band 4.1 like 1)
- EIF4G3 (eukaryotic translation initiation factor 4 gamma 3)
- CDK6 (cyclin dependent kinase 6)
- ZC3HAV1 (zinc finger CCCH-type containing, antiviral 1)
- GBE1 (1,4-alpha-glucan branching enzyme 1)
- BRIP1 (BRCA1 interacting DNA helicase 1)
- EXOC4 (exocyst complex component 4)
- HSP90AA1 (heat shock protein 90 alpha family class A member 1)
- FAF1 (Fas associated factor 1)
- CNTNAP3 (contactin associated protein family member 3)
- CSMD2 (CUB and Sushi multiple domains 2)
- HDAC9 (histone deacetylase 9)
- RPS24 (ribosomal protein S24)
- CORO2A (coronin 2A)
- DGKH (diacylglycerol kinase eta)
- RPL35A (ribosomal protein L35a)
- MAML2 (mastermind like transcriptional coactivator 2)
- RPLP1 (ribosomal protein lateral stalk subunit P1)
- ACTG1 (actin gamma 1)
- THSD4 (thrombospondin type 1 domain containing 4)
- WNT2B (Wnt family member 2B)
- TTC28 (tetratricopeptide repeat domain 28)
- ZSWIM6 (zinc finger SWIM-type containing 6)
- SLCO1B3-SLCO1B7 (SLCO1B3-SLCO1B7 readthrough)
- CFLAR (CASP8 and FADD like apoptosis regulator)
- AGAP1 (ArfGAP with GTPase domain, ankyrin repeat and PH domain 1)
- NSMCE2 (NSE2 SUMO ligase component of SMC5/6 complex)
- EXT1 (exostosin glycosyltransferase 1)
- RPS8 (ribosomal protein S8)
- PARP14 (poly(ADP-ribose) polymerase family member 14)
- KIAA1671 (KIAA1671)
- IFI44L (interferon induced protein 44 like)
- SPIDR (scaffold protein involved in DNA repair)
- PLXNA2 (plexin A2)
- GNB1 (G protein subunit beta 1)
- RPL26 (ribosomal protein L26)
- RPLP2 (ribosomal protein lateral stalk subunit P2)
- ZNFX1 (zinc finger NFX1-type containing 1)
- CDC42BPA (CDC42 binding protein kinase alpha)
- CTBP2 (C-terminal binding protein 2)
- EGFR (epidermal growth factor receptor)
- CUX1 (cut like homeobox 1)
- STAT1 (signal transducer and activator of transcription 1)
- TRAPPC9 (trafficking protein particle complex subunit 9)
- MAP4K4 (mitogen-activated protein kinase kinase kinase kinase 4)
- ALCAM (activated leukocyte cell adhesion molecule)
- RPL37A (ribosomal protein L37a)
- CDH11 (cadherin 11)
- SEMA4A (semaphorin 4A)
- SOX5 (SRY-box transcription factor 5)
- PALLD (palladin, cytoskeletal associated protein)
- FRMD4B (FERM domain containing 4B)
- PRSS23 (serine protease 23)
- ZC3H12C (zinc finger CCCH-type containing 12C)
- IQCJ-SCHIP1 (IQCJ-SCHIP1 readthrough)
- LAMC2 (laminin subunit gamma 2)
- UTRN (utrophin)
- RPL34 (ribosomal protein L34)
- DNAJC18 (DnaJ heat shock protein family (Hsp40) member C18)
- MAML3 (mastermind like transcriptional coactivator 3)
- LUZP1 (leucine zipper protein 1)
- RPL36A (ribosomal protein L36a)
- VTI1A (vesicle transport through interaction with t-SNAREs 1A)
- PCDH9 (protocadherin 9)
- SP100 (SP100 nuclear body protein)
- TENM4 (teneurin transmembrane protein 4)
- WARS1 (tryptophanyl-tRNA synthetase 1)
